CPSF6 KD human GSE42327 sample 2859
Homo sapiens, Enrichr library Gene Perturbations from GEO

Study: GSE42327
Set type: genes differentially expressed after knockdown, knockout, mutation or overexpression of the named gene
Resource: http://www.ncbi.nlm.nih.gov/geo/

Up-regulated or higher (222):
PDHX, NDUFS2, NDUFS3, RPL30, PSMA6, DUT, C4BPB, PSMB3, RPL3, DLGAP5, ANXA2, ATP5PF, EIF4B, RPL12, GABARAPL2, MTHFD1, GOLT1B, RPL34, BUB1B, SLC25A3, NCAPG, RPL11, SDHAP1, ABCC2, GGCT,
OLA1, SOD2, MT2A, ABCG2, PMPCB, IMP4, RPF2, AKR1C3, CHCHD2, GTPBP8, RPLP0P6, CTNNAL1, GADD45A, PSMB4, RPS6, UQCRB, FIS1, TPT1, EIF2S2, RPL8, DCAF6, OAZ1, TMEM230, UCK2, TBCA,
RPS23, RPS5, NARS1, EIF3L, C18orf32, MMADHC, NDUFB9, CD55, ABCB7, TAF13, TAX1BP1, PSMG2, SNHG6, TMX1, PTENP1, PDCD10, ACOT9, EIF4A1, SERPINE2, PSMB2, NPC2, RPL24, PTTG1, SNRPD3, MTIF2,
RPL9, HDAC8, GLRX2, RPS3A, PSAP, SDHA, ABCE1, RPL13A, RPL37A, ODC1, RPL13, PSMD11, SPCS1, HAT1, CKLF, TPX2, YME1L1, INTS13, MT-ND2, RPS7, MT-ND3, CERS2, ANXA1, NHP2, RPS17,
PRR34-AS1, NDUFS5, NEK7, TRIM16, RGPD8, CYC1, NDUFB2, SERINC3, TNPO1, RBBP8, RPL26, SYPL1, NOP58, HSPA13, MT1H, ISCU, MT1HL1, ATP5MG, FTL, LOC100129361, MORF4, HACD3, HLTF, RFC4, MRPL47,
COXFA4, EIF3CL, TMEM167A, NONO, HSBP1, ADSL, H4C3, GABARAP, RPL17, EIF3I, C15orf61, GNG5, CYP51A1, GARS1, MRPS21, TMEM14B, SOD1, UFD1, TIPIN, IER3, RPS12, MRPL3, NSA2, CCNH, GDF15,
TRAPPC2, SPDL1, ARF4, RPS21, NUP155, UBA52, RPL19, PBK, MT1X, PTGES3, ZCRB1, CLDN1, PSMB7, MT-ND4, PRDX4, EIF3H, CCT3, ATP5F1C, DDX47, PSMD2, RPLP0, NDUFB5, RPL4, TM9SF2, CCDC47,
SARAF, RPS26, TYMS, CT45A1, RPL36A, NPM1, RNASEK, CT45A3, RACK1, RPL23A, ATL3, EIF3G, RPL21, MRPS30, NAP1L1, HSPA4L, DRG1, UQCRH, RPS4X, NDUFAB1, EIF3E, NDC80, SEC31B, CMC2, PSMD14,
CYTOR, MCUR1, PPA1, TATDN1, FTH1P5, UBE2N, FAU, RPL32, CETN3, LZIC, NDUFS6, RACGAP1, CISD1, UBB, COX6C, SPPL2A, TRMT112, RPS15, RPS19, RPS18, NCBP2, ERH

Down-regulated or lower (378):
ABHD3, ACTB, ACTC1, ACTG1, AEBP2, AFG3L2, AGL, AGPAT5, AHRR, AK3, AKR1B1, ALDH9A1, ALPP, AMOTL2, ANP32A, ANXA2P2, ANXA4, AP3S1, AQP3, ARMCX6, ARPC5, ASS1, ATAD1, ATF1, ATP1B1,
ATP1B3, ATP6V0E1, AVPI1, BAG1, BASP1, BET1, BEX3, BLOC1S6, BMP2, BNIP2, BTBD3, BTG1, BZW2, C12orf57, C14orf119, C19orf33, C5orf15, C6orf62, CAMSAP2, CAPZA1, CAV1, CBX3, CCN1, CCN5, CD24,
CD59, CD63, CHSY1, CMBL, CNPY2, COL5A2, COTL1, COX8A, CPNE3, CPS1, CRIM1, CRIP1, CSRP1, CYB5R3, CYCS, DAZAP1, DBI, DDB2, DDIT4, DDX21, DEGS1, DEK, DENND6A, DKK1, DNER,
DPM1, DROSHA, DSP, DSTN, DYNLT3, EEIG2, EFEMP1, EFR3A, EID1, EIF1AX, EIF2S3, ERMP1, ERP29, ETFA, EXOC8, FAIM, FAM107B, FAM13B, FAM217B, FBXO30, FEN1, FERMT2, FGD5-AS1, FLVCR1, FMR1,
FOXQ1, FSTL1, FTH1, FZD10, GABARAPL1, GALNT7, GDA, GMFB, GMNN, GNG10, GNPNAT1, GOLPH3, GPX1, GTF2IP1, H1-2, H2AC19, H2AC6, H2AZ2, H3-3B, HEATR5A, HEG1, HEXB, HIF1A, HMGN1, HMGN3,
HMGN4, HNRNPA0, HNRNPA1, HNRNPC, HNRNPH1, HNRNPK, HNRNPR, HSP90AB1, HSP90B1, HTRA1, ID1, ID3, IDH1, IER3IP1, IFI30, IFITM2, IGFBP7, IKBIP, IMPA2, ITGAV, ITM2B, KIF11, KPNB1, KRT18, L1CAM,
LAPTM4A, LASP1, LDHA, LGALS1, LGALS3, LIN7C, LMAN1, LOC100506748, LOC728825, LPL, LRP11, LUZP6, LXN, MAGEA1, MAGEA3, MAGEA6, MAGT1, MAL2, MALAT1, MAMDC2, MANF, MAPK6, MARCKSL1, MBNL3, MFSD1,
MN1, MRFAP1, MRI1, MRPL18, MRPL32, MRPL36, MRPS35, MSN, MTARC1, MTCH1, MYL12A, MYL6, NAA50, NACA4P, NDRG1, NDUFA5, NEAT1, NGRN, NIPA2, NOLC1, NOP10, NORAD, NPTN, NPTX1, NSUN2,
NTN4, NUCKS1, NUDT15, OIP5-AS1, OLFML2A, OLR1, OXCT1, PABIR2, PALLD, PAM, PAPSS2, PCNP, PCSK9, PDCD4, PDIA6, PEBP1, PERP, PFN2, PGAM1, PHF6, PIK3C2B, PITPNB, PLEKHA2, PLP2, PLS3,
PNRC1, POLR2G, PON2, PPIB, PPP1CB, PPP1R15B, PPT1, PRDX5, PRDX6, PRR11, PRSS21, PRSS23, PSME2, PTGES, PTP4A1, PTS, PUS7, PXDN, RAB13, RAB1A, RAB31, RAB9A, RAC1, RAD21, RAD51AP1,
RAP1B, RAP2C, RCC2, RCN1, RHOBTB1, RND3, RNF182, ROBO1, RPIA, RPL36AL, RPL7L1, RPS13, RPS14P3, RRAGA, RSL24D1, RTN4, S100A11, S100A16, S100A4, S100A6, S100P, SACM1L, SCAF8, SCIN, SEC11A,
SEH1L, SEPTIN10, SERPINB5, SERPINH1, SET, SF3B5, SFN, SGK1, SGMS1, SGPP1, SH3BGRL, SHLD2, SLC16A6, SLC19A2, SLC27A2, SLC30A1, SLC38A1, SLC38A2, SLC39A10, SLC7A5, SLTM, SMC1A, SMIM15, SMNDC1, SNRPG,
SOAT1, SPCS2P4, SPIN4, SPOCK1, SPTSSA, SRP9, SRSF1, SRSF2, SSR1, SSR2, STAG2, STEAP4, STK26, STOM, SUCLA2, SUMO2, TAF7, TAGLN2, TALDO1, TAX1BP3, TCEAL1, TCEAL4, TCEAL9, TCIM, TDP2,
TENT4A, TENT5A, TFAP2A, TFRC, TGFBI, TGFBR3, TIMCC, TIMM17A, TIMP2, TIPARP, TM2D3, TM4SF1, TMA7, TMBIM4, TMED7, TMEM123, TMEM14A, TMEM263, TMSB10, TNFSF9, TOB1, TOMM20, TOMM5, TOMM7, TPD52,
TRA2B, TRIAP1, TSPAN13, TSPO, TUBA1A, TUBB3, TUBB4B, TUBB6, TXNDC12, TXNDC9, TXNRD1, UBQLN2, UGDH, VAMP7, VPS26A, WDR82, WNT5A, XPO1, XPOT, YAP1, YWHAB, YWHAG, YWHAQ, YWHAZ, ZMAT3,
ZMPSTE24, ZRANB2, ZWINT
